CPC019 MCF7 6H-BRD-K65983740-10.0
Homo sapiens, Enrichr library LINCS L1000 Chem Pert

Set type: genes differentially expressed after treatment with a drug or compound
Resource: https://clue.io/

Up-regulated or higher (37):
- ABI2 (abl interactor 2)
- ADCY1 (adenylate cyclase 1)
- ADH5 (alcohol dehydrogenase 5 (class III), chi polypeptide)
- AGRN (agrin)
- ALDH3A2 (aldehyde dehydrogenase 3 family member A2)
- ALPG (alkaline phosphatase, germ cell)
- APMAP (adipocyte plasma membrane associated protein)
- ARG2 (arginase 2)
- BAG4 (BAG cochaperone 4)
- C5 (complement C5)
- CACNG4 (calcium voltage-gated channel auxiliary subunit gamma 4)
- CACNG5 (calcium voltage-gated channel auxiliary subunit gamma 5)
- COCH (cochlin)
- COPE (coat protein complex I subunit epsilon)
- DCAF11 (DDB1 and CUL4 associated factor 11)
- DLEC1 (DLEC1 cilia and flagella associated protein)
- DPF2 (double PHD fingers 2)
- DTX2 (deltex E3 ubiquitin ligase 2)
- ECD (ecdysoneless cell cycle regulator)
- EDA (ectodysplasin A)
- EIF2B3 (eukaryotic translation initiation factor 2B subunit gamma)
- ERGIC3 (ERGIC and golgi 3)
- HAT1 (histone acetyltransferase 1)
- HLA-DRA (major histocompatibility complex, class II, DR alpha)
- HTR3A (5-hydroxytryptamine receptor 3A)
- HUNK (hormonally up-regulated Neu-associated kinase)
- IDH2 (isocitrate dehydrogenase (NADP(+)) 2)
- KRT85 (keratin 85)
- LMF2 (lipase maturation factor 2)
- MVB12B (multivesicular body subunit 12B)
- NFKBIB (NFKB inhibitor beta)
- PHKA1 (phosphorylase kinase regulatory subunit alpha 1)
- PSEN1 (presenilin 1)
- TBC1D1 (TBC1 domain family member 1)
- ZNF821 (zinc finger protein 821)
- ZNF862 (zinc finger protein 862)
- ZNF91 (zinc finger protein 91)

Down-regulated or lower (40):
ADAMTS8 AGXT ASAP3 ASIC2 ATP1B1 ATP9A B3GNT1 BAD CALM1 CASP6 CD7 CGGBP1 CHAC1 CNOT3 CNOT8 DCAF7 DMAC2 DNAH3 DSCR4 ECPAS EDNRB EGFR ELAVL1 ERAP1 ESRRA
FGFR3 GAD2 GATA3 GATA4 GOLGB1 HLA-DOB IARS2 KIAA0319L KLF9 PPIL2 PTBP2 PTPRK PUM2 TRIB3 VAV3
